Organism: Homo sapiens
Source: Harmonizome dataset LINCS L1000 CMAP Signatures of Differentially Expressed Genes for Small Molecules
Set type: small molecule perturbation
Association: gene-small molecule associations by differential expression of gene following small molecule perturbation
Measurement: gene expression by L1000 assay

Increased expression (137):
KRT81, PNMA2, ADGRE5, IGFBP6, TMSB15A, SCNN1A, VIM, PYGL, PGM1, ACOT9, DPYSL3, NLGN4X, PLA2G2A, ATF3, MTMR11, SLC11A2, IL32, SGCE, SLC2A3, CA11, PLIN2, LAMB1, LGALS3BP, HMGCS1, DNAJB1,
FCGR2A, GPX2, TMEM45A, CORO1A, CFD, APOBEC3G, SCPEP1, LOXL2, HSPA6, DUSP4, PLS1, 1060P11.3, FEZ1, G0S2, SYT1, KRT23, C3AR1, CALR, CPS1, VSIG4, CAMK2N1, AKR1C2, EYA1, IER3, EPAS1,
FBLN1, PLAU, MSMO1, DHRS3, GLRX, GPRC5A, ETS2, IFI30, PRSS8, P2RX4, GALNT6, B4GALT5, PFKM, GNG11, LIMCH1, JCHAIN, LGALS1, LDLR, LHFPL2, RNASE1, S100A4, NES, MLLT11, SDCBP, AKAP12,
LRRC17, CRABP1, CES1, FCGBP, UBE2L6, SLC2A6, CP, FGA, SCGB1D2, VTCN1, ISG15, RIMS3, PEG10, HMOX1, CEACAM1, TSKU, IER5, DDIT4, MSN, COL6A1, FN1, CDKN1A, INSIG1, RBP1, AKR1B10,
ALDOC, OLFM4, DKK3, PDE4B, IGSF3, BTG1, CD163, FERMT2, SELENBP1, FSD1, FADS1, RTN1, FCGR2B, IFI27, ASPH, TNNT1, HEY1, MMD, GBP2, IGF2BP3, FOXO4, BST2, RAB29, STMN2, SAT1,
APOB, CD55, PLAAT4, CLDN5, PAM, DNAJC12, ISG20, SCD, UCHL1, S100A6, RARRES1, TFPI

Decreased expression (23):
TSPYL5, MYBL1, POSTN, RRS1, MAGEA4, IFRD2, ALDH5A1, ADI1, RFC2, MAP7, TLCD3A, THBS1, FCER1A, ICAM3, PPIF, NUDT1, KCTD12, LTF, PURA, TNFRSF11B, SPR, SAC3D1, LIG1

Set: BRD-K67090983_-666_MCF7_24.0_h_10.0_um
